# BRD-K57678861_-666_A375_6.0_h_10.0_um

Organism: Homo sapiens
Source: Harmonizome dataset LINCS L1000 CMAP Signatures of Differentially Expressed Genes for Small Molecules
Set type: small molecule perturbation
Association: gene-small molecule associations by differential expression of gene following small molecule perturbation
Measurement: gene expression by L1000 assay

Increased expression (18):
AKR1C3 CDC42BPA COBL COL9A2 DDR1 EEF1A2 GABBR2 IER3 IGF2BP3 LGALS1 LOXL2 MBNL1 NEFH POSTN PRAME SLC7A11 SPOCK1 TPD52L1

Decreased expression (33):
1060P11.3, AQP3, CBLB, CCND1, CEACAM5, CEACAM6, FGFBP1, GLUL, HMGCS1, IGHM, KRT13, KRT5, KRT6A, KRT6B, MAFF, MAN1A1, MAT2A, MT1X, PI3, PITX1, RARRES1, RRS1, S100A2, S100A8, S100A9,
SATB1, SERPINB3, SERPING1, SLPI, SPRR1B, SPRR3, TGFBR3, TRIM29
